# CPC012 VCAP 24H-BRD-K54822214-10.0

Organism: Homo sapiens
Source: Enrichr library LINCS L1000 Chem Pert
Set type: genes differentially expressed after treatment with a drug or compound
Resource: https://clue.io/

Up-regulated or higher (40):
- ADAMTS8 (ADAM metallopeptidase with thrombospondin type 1 motif 8)
- ADH5 (alcohol dehydrogenase 5 (class III), chi polypeptide)
- AKT1 (AKT serine/threonine kinase 1)
- ALDH3B1 (aldehyde dehydrogenase 3 family member B1)
- ARID1A (AT-rich interaction domain 1A)
- ARID5A (AT-rich interaction domain 5A)
- ASRGL1 (asparaginase and isoaspartyl peptidase 1)
- ATP6V0E1 (ATPase H+ transporting V0 subunit e1)
- CAPN10 (calpain 10)
- CD164 (CD164 molecule)
- CD40 (CD40 molecule)
- CD81 (CD81 molecule)
- CDHR1 (cadherin related family member 1)
- CDKN2D (cyclin dependent kinase inhibitor 2D)
- CLN3 (CLN3 lysosomal/endosomal transmembrane protein, battenin)
- CPA4 (carboxypeptidase A4)
- CREB1 (cAMP responsive element binding protein 1)
- CRHR1 (corticotropin releasing hormone receptor 1)
- CTF1 (cardiotrophin 1)
- DCAF10 (DDB1 and CUL4 associated factor 10)
- ERLIN1 (ER lipid raft associated 1)
- EVI5 (ecotropic viral integration site 5)
- FOXF1 (forkhead box F1)
- FZD1 (frizzled class receptor 1)
- GAR1 (GAR1 ribonucleoprotein)
- GDI2 (GDP dissociation inhibitor 2)
- GRID2 (glutamate ionotropic receptor delta type subunit 2)
- GUF1 (GTP binding elongation factor GUF1)
- HBB (hemoglobin subunit beta)
- HSD17B11 (hydroxysteroid 17-beta dehydrogenase 11)
- LINC03124 (long independently transcribed non-coding RNA 3124)
- NR0B1 (nuclear receptor subfamily 0 group B member 1)
- NR0B2 (nuclear receptor subfamily 0 group B member 2)
- RBM15B (RNA binding motif protein 15B)
- RRP8 (ribosomal RNA processing 8)
- SNCA (synuclein alpha)
- TNFRSF11B (TNF receptor superfamily member 11b)
- ZWINT (ZW10 interacting kinetochore protein)
- ZXDB (zinc finger X-linked duplicated B)
- ZXDC (ZXD family zinc finger C)

Down-regulated or lower (33):
ADAMTS9, ADGRE3, ADRA1A, AMD1, AMH, ASGR2, ATP2A3, ATP6V1D, BRAF, C8A, CCND3, CHMP6, CNOT4, COL11A2, DCAKD, DDX5, DNAI2, DUSP3, EED, ERBB3, ESRRA, FOLH1, GK, GUCY1A2, IARS2,
IL1R1, KIFBP, LYRM1, ODR4, P4HA2, SESN1, TGFBR2, TIMM17B
